Organism: Homo sapiens
Source: Harmonizome dataset NIBR DRUG-seq U2OS MoA Box Gene Expression Profiles
Set type: drug perturbation
Association: gene-drug perturbation associations by differential expression of gene following drug perturbation
Measurement: gene expression by RNA-seq

Increased expression (14):
ATP13A5 TRAP1 MVP SELENOW GPX4 LGALS1 MYL6 SCAND1 UBC BLVRB RPL35 RPS15 C19orf33 TMEM258

Decreased expression (1):
- DNASE1L1 (deoxyribonuclease 1 like 1)

Set: AB-07-AZ97_1uM
Dose=1uM, CB1R antagonist 1, Pyruvate Kinase Isozyme M2 (PKM2) Activators targeting PKM (Novartis, 2729560)
Link: https://pubchem.ncbi.nlm.nih.gov/compound/2729560
